Organism: Homo sapiens
Source: Harmonizome dataset LINCS L1000 CMAP Signatures of Differentially Expressed Genes for Small Molecules
Set type: small molecule perturbation
Association: gene-small molecule associations by differential expression of gene following small molecule perturbation
Measurement: gene expression by L1000 assay

Increased expression (101):
NR4A2 ITGA5 RBKS THBS1 RIOK3 IGFBP3 SQSTM1 CP SERPINB5 TNFRSF21 GSDME KDM5D FDXR COLEC12 INPP1 IER3 KCNMA1 POSTN CHRDL1 RPS27L MET CCN1 MT1HL1 IGHM TNFRSF10B
DDX3Y H2AC6 RPS11 CD24 CCND1 ELL2 GADD45A NCOR2 COL1A1 CCN2 SQOR WDR45 CLCA4 CLTB HES1 SCNN1A LRP10 SMAD3 ID2 ITGA6 COL6A3 MXRA5 CDKN1A MAGEA3 STOM
MSN AKR1C3 DUOX2 1060P11.3 TCTA TUBB6 CTTN UPK1B MAOA RB1CC1 SAT1 CEACAM1 AKR1C1 CASP10 DUSP1 ISOC1 MT1E MT1F CD55 INHBA TWF2 SELENOP NNMT PHLDA2 EIF1AY
MT1H ISG20 PERP MICALL1 ITGB5 CEACAM6 SLC67A1 TGFBR2 EGR1 MAFF LAMC2 CAV1 SERPINE1 FOSL1 H1-2 TM4SF1 MVP CD151 CLEC2B NT5E MT2A USP7 TPP1 TFPI DUSP6
KRT18

Decreased expression (86):
PBK MB LPL RFC3 CDK1 NUSAP1 PXMP2 RPA1 TRD ECT2 POLE3 DDIT4 ADI1 TFRC GINS1 LIMCH1 C6orf62 TK1 XIST SORL1 SKP2 CA2 PRDX2 FGFR2 CPVL
POLE2 MATN2 CCNB2 DDX17 LGALS3BP CCNA2 CDC6 NR2F2 PPIF HDGFL3 DSCC1 KIF11 CDC25A IGL CD36 GTPBP8 TTN RRM2 GINS2 AUTS2 ACAT2 PHGDH MSH2 DTL H2AX
MAD2L1 SCD MCAM SHB IGKC LRIG1 MELK CENPU FANCG BIRC5 SLC4A4 PROM1 PTGER4 DNAJC9 CDCA4 S100A8 ZWINT MYBL2 PCLAF EPHA4 UBE2C FCER1A TOP2A MCM6 FXYD6
SMAD1 HELLS PRKCH MBOAT7 RTN1 TCTN1 MSMO1 GALNT3 LTF HMGCS1 ASF1B

Gene set: BRD-K42436189_AZ20_HEPG2_24_h_3.33_um
